# CPC014 PHH 24H-t3205-10.0

Organism: Homo sapiens
Source: Enrichr library LINCS L1000 Chem Pert
Set type: genes differentially expressed after treatment with a drug or compound
Resource: https://clue.io/

Up-regulated or higher (25):
- ARHGAP33 (Rho GTPase activating protein 33)
- CLDN15 (claudin 15)
- COL19A1 (collagen type XIX alpha 1 chain)
- CROCCP3 (CROCC pseudogene 3)
- DCAF11 (DDB1 and CUL4 associated factor 11)
- ERG (ETS transcription factor ERG)
- HBB (hemoglobin subunit beta)
- ITIH3 (inter-alpha-trypsin inhibitor heavy chain 3)
- NOVA1 (NOVA alternative splicing regulator 1)
- NR0B1 (nuclear receptor subfamily 0 group B member 1)
- NRF1 (nuclear respiratory factor 1)
- PATJ (PATJ crumbs cell polarity complex component)
- PDE4DIP (phosphodiesterase 4D interacting protein)
- PLSCR2 (phospholipid scramblase 2)
- POLR1HASP (POLR1H antisense, pseudogene)
- PRDM16 (PR/SET domain 16)
- PRKAR1A (protein kinase cAMP-dependent type I regulatory subunit alpha)
- SLC14A2 (solute carrier family 14 member 2)
- SLC29A1 (solute carrier family 29 member 1 (Augustine blood group))
- TCF20 (transcription factor 20)
- TP53BP1 (tumor protein p53 binding protein 1)
- VPS26C (VPS26 endosomal protein sorting factor C)
- ZNF839 (zinc finger protein 839)
- ZNRF4 (zinc and ring finger 4)
- ZP2 (zona pellucida glycoprotein 2)

Down-regulated or lower (35):
- ADRA1A (adrenoceptor alpha 1A)
- AKR1C1 (aldo-keto reductase family 1 member C1)
- AOX1 (aldehyde oxidase 1)
- AP1M2 (adaptor related protein complex 1 subunit mu 2)
- APOE (apolipoprotein E)
- ARRB2 (arrestin beta 2)
- ATN1 (atrophin 1)
- ATXN10 (ataxin 10)
- BBS4 (Bardet-Biedl syndrome 4)
- CALY (calcyon neuron specific vesicular protein)
- CBLB (Cbl proto-oncogene B)
- CCHCR1 (coiled-coil alpha-helical rod protein 1)
- CCL17 (C-C motif chemokine ligand 17)
- CD86 (CD86 molecule)
- CENPC (centromere protein C)
- CIAO3 (cytosolic iron-sulfur assembly component 3)
- COQ8A (coenzyme Q8A)
- CYP1A1 (cytochrome P450 family 1 subfamily A member 1)
- EML3 (EMAP like 3)
- GYG2 (glycogenin 2)
- HDGFL3 (HDGF like 3)
- HMBS (hydroxymethylbilane synthase)
- IFNA2 (interferon alpha 2)
- IFT81 (intraflagellar transport 81)
- KCTD12 (potassium channel tetramerization domain containing 12)
- KIR3DX1 (killer cell immunoglobulin like receptor, three Ig domains X1 (pseudogene))
- MAP4K5 (mitogen-activated protein kinase kinase kinase kinase 5)
- NRG1 (neuregulin 1)
- OGT (O-linked N-acetylglucosamine (GlcNAc) transferase)
- PDPK1 (3-phosphoinositide dependent protein kinase 1)
- PNOC (prepronociceptin)
- RAI14 (retinoic acid induced 14)
- STAT5B (signal transducer and activator of transcription 5B)
- ZMIZ1 (zinc finger MIZ-type containing 1)
- ZNF862 (zinc finger protein 862)
